Organism: Homo sapiens
Source: Enrichr library LINCS L1000 Chem Pert
Set type: genes differentially expressed after treatment with a drug or compound
Resource: https://clue.io/

Up-regulated or higher (111):
SNCA, AMZ2, PKP3, ASRGL1, CLU, ERG28, VAMP2, SNHG20, C11ORF48, APOE, AGK, ACSL5, ALDOB, CAPN6, ENSA, ERLIN1, RNF34, TMEM94, RPAP1, CGGBP1, ADRA1A, ATP6V1E1, ASB4, APBB2, MOG,
INVS, AZGP1P1, FN1, CEP68, TCERG1, CD86, ARL2BP, PMM2, B3GALT1, XYLB, SH3BP5, CANT1, CRBN, HEBP1, CD55, LGI1, CCDC25, MELK, EPS15, CCR3, LYRM1, POLG2, NUP214, AASS, BNC2,
METTL4, IFNGR1, STIMATE, CDKN1C, OR10J1, DNAI2, CAPZA2, REX1BD, CDHR1, CCND1, LOXL1, IL16, EHD2, LOC100170939, DNASE1L1, BLTP1, GAS2, MBNL2, DPF2, CASP6, MIA2, ADAM10, ABCA1, KCND3, ITGB3,
CD81, CD40, P2RY13, PIP4K2C, NOC2L, BGN, DICER1, CASKIN2, POLD4, EP300, CLN3, HSP90B1, ANKRD12, CLDN7, ASXL2, APEH, HLF, MYO1F, GPR22, BOP1, EDEM3, ALDH3B1, TMEM258, CXCR1, CEP97,
HEMK1, B9D2, PHGDH, SYNGR3, ARHGAP28, ADH5, PTK2B, INHBE, KIRREL1, HLTF, AURKA

Down-regulated or lower (45):
ADAMTS7, ADCK2, ADM, ALDH4A1, AMOT, AP3S2, BZW1, CACNA1I, CD164, CHERP, CLCN7, COPS7B, COPS8, DNAH6, DOP1A, DTNB, DTX2, FHL1, FTSJ1, GABBR2, GATA3, GPD2, GTF3C1, H2BC5, HOXB8,
HSPA1A, IKBKE, IL1R1, IQGAP1, KLK13, LHFPL6, LINC01565, MAPK14, MYCBP2, NR3C2, NRG1, PRR16, SPAG7, TEAD3, XBP1, YRDC, ZNF253, ZSCAN18, ZSCAN5A, ZSWIM1

Set: CPC006 SW948 6H-15-deoxy-?12,14-prostaglandin j2-10.0
